Organism: Homo sapiens
Source: Harmonizome dataset Tahoe Therapeutics Tahoe 100M Perturbation Atlas
Set type: drug perturbation
Association: gene-drug perturbation associations by differential expression of gene following drug perturbation
Measurement: gene expression by RNA-seq

Increased expression (100):
EEF1A1 EPB41L3 DST RPS6 FAM13A ESYT2 GBE1 BNIP3 TBXT KMT2E MKI67 PITPNC1 BASP1 FLNB ARRDC3 MSN PRELID2 NDRG1 RPS2 GPC6 COL4A6 BRWD3 HNRNPU LUC7L3 HSPA8
PTPN12 KMT2C PHF21A SPTBN1 ITPRID2 CENPF MFF LAMB1 SDK1 PPFIBP1 AKAP13 GOLGA4 CHD1L AUTS2 CTSL TPM3 ZNF292 MACF1 MGAT5 HELZ OGA TTC28 RPS19 TNFAIP3 BABAM2
GIGYF2 TNFRSF19 FNDC3B VEGFA PTMA SLK PRRC2C TNIP1 EIF4B RGS2 PLAUR PRKRIP1 RPH3AL PRKD3 ECPAS PTPRM CRLF2 RNF145 SRPK2 SFTPA2 PIAS2 TMF1 CTBP2 AGFG1 MTR
AKAP12 BCAS3 RPL3 MAFK ANKRD36 SETD5 CEP170 P4HA1 PCBP3 FAM219A UNC5D ITGA2 BNIP3L ITGA6 VMP1 RBM39 MGST1 NBAS RYR2 TXNIP MFSD12 MYH9 H1-4 TENM3 LRRFIP1

Decreased expression (100):
CD55, HSPA5, HSP90B1, CXCL8, GDA, CYP1B1, VIM, TXNRD1, CANX, RPS24, KYNU, HSPD1, SLC7A11, GAPDH, ASPH, COL5A2, LDHA, PDLIM5, TFPI2, FN1, PDE10A, NCOA7, NAP1L1, ABL2, LOC112694756,
PGK1, MYOF, RPL4, SPOCK1, VDAC1, CDH11, PDIA3, PRKN, ACTG1, EIF1, VCL, SH3KBP1, HSP90AB1, IARS1, MDM2, RPL35A, PSD3, MORF4L2, NFE2L2, RPLP0, ATP1B3, RPLP1, SAMD4A, ANTXR1, BZW1,
SMYD3, ARIH1, DPP10, FTL, SRGAP1, SQSTM1, TPT1, ARF1, DYNC1H1, TNPO1, EXT1, HERC4, CDH13, SLC7A2, ENO1, MAN2A1, RPL12, SCD, CALM1, TKT, PCBP2, HDLBP, HSP90AA1, LAMA1, LMAN1,
ZC3HAV1, PLCB4, IGFBP3, TGFBR1, RHOB, ATAD1, TRIO, RPL39, GNAS, GNB1, RAB1A, SMAD2, TAF1D, ANXA2, S100A6, ABCC2, LRPPRC, PNRC1, RPS20, ENAH, EGR1, SAR1A, SPAG9, SERBP1, AGTPBP1

Set: Daidzin_NCI-H460
Daidzin perturbation in NCI-H460 cell line (Tahoe Therapeutics)
